Organism: Homo sapiens
Source: Enrichr library LINCS L1000 Chem Pert
Set type: genes differentially expressed after treatment with a drug or compound
Resource: https://clue.io/

Up-regulated or higher (142):
- MT1E (metallothionein 1E)
- KLF9 (KLF transcription factor 9)
- SRRM2 (serine/arginine repetitive matrix 2)
- TBC1D8 (TBC1 domain family member 8)
- ECHDC2 (enoyl-CoA hydratase domain containing 2)
- SCGB1D2 (secretoglobin family 1D member 2)
- EGR1 (early growth response 1)
- MBTPS1 (membrane bound transcription factor peptidase, site 1)
- LXN (latexin)
- GABRP (gamma-aminobutyric acid type A receptor subunit pi)
- CXCL13 (C-X-C motif chemokine ligand 13)
- CLU (clusterin)
- MX2 (MX dynamin like GTPase 2)
- GSN (gelsolin)
- SRD5A1 (steroid 5 alpha-reductase 1)
- MT1X (metallothionein 1X)
- GPNMB (glycoprotein nmb)
- MAFF (MAF bZIP transcription factor F)
- CCN3 (cellular communication network factor 3)
- RPL22 (ribosomal protein L22)
- MAN2A1 (mannosidase alpha class 2A member 1)
- MKRN1 (makorin ring finger protein 1)
- NUPR1 (nuclear protein 1, transcriptional regulator)
- STC2 (stanniocalcin 2)
- ASPN (asporin)
- MTUS1 (microtubule associated scaffold protein 1)
- ZFP36L2 (ZFP36 like 2 zinc finger CCCH-type)
- EIF4B (eukaryotic translation initiation factor 4B)
- GNB5 (G protein subunit beta 5)
- RPL31 (ribosomal protein L31)
- EFEMP1 (EGF-like fibulin extracellular matrix protein 1)
- CDK19 (cyclin dependent kinase 19)
- LUM (lumican)
- TTC3 (tetratricopeptide repeat domain 3)
- RND3 (Rho family GTPase 3)
- BEX1 (brain expressed X-linked 1)
- TPP1 (tripeptidyl peptidase 1)
- CCNG2 (cyclin G2)
- ALDH1A1 (aldehyde dehydrogenase 1 family member A1)
- DCLK1 (doublecortin like kinase 1)
- SMAD3 (SMAD family member 3)
- DARS1 (aspartyl-tRNA synthetase 1)
- MFAP5 (microfibril associated protein 5)
- PDCD4 (programmed cell death 4)
- MT1HL1 (metallothionein 1H like 1)
- PIP (prolactin induced protein)
- NBR1 (NBR1 autophagy cargo receptor)
- ZBTB38 (zinc finger and BTB domain containing 38)
- CTSK (cathepsin K)
- TP53 (tumor protein p53)
- ANO1 (anoctamin 1)
- SAT1 (spermidine/spermine N1-acetyltransferase 1)
- MT1G (metallothionein 1G)
- SELENOP (selenoprotein P)
- LEPR (leptin receptor)
- GLUD1 (glutamate dehydrogenase 1)
- H2AC6 (H2A clustered histone 6)
- CAMLG (calcium modulating ligand)
- TACSTD2 (tumor associated calcium signal transducer 2)
- ESR1 (estrogen receptor 1)
- DCN (decorin)
- TRIM8 (tripartite motif containing 8)
- TNFSF10 (TNF superfamily member 10)
- GSTM3 (glutathione S-transferase mu 3)
- LTA4H (leukotriene A4 hydrolase)
- MYLK (myosin light chain kinase)
- TXNIP (thioredoxin interacting protein)
- MXI1 (MAX interactor 1, dimerization protein)
- SLC2A10 (solute carrier family 2 member 10)
- NOP53 (NOP53 ribosome biogenesis factor)
- SCUBE2 (signal peptide, CUB domain and EGF like domain containing 2)
- HNMT (histamine N-methyltransferase)
- MT1F (metallothionein 1F)
- TFPI2 (tissue factor pathway inhibitor 2)
- MT2A (metallothionein 2A)
- SH3YL1 (SH3 and SYLF domain containing 1)
- ERBB3 (erb-b2 receptor tyrosine kinase 3)
- XIST (X inactive specific transcript)
- RNASE4 (ribonuclease A family member 4)
- CD24 (CD24 molecule)
- SLC38A1 (solute carrier family 38 member 1)
- HMOX1 (heme oxygenase 1)
- ITGB5 (integrin subunit beta 5)
- OLFM4 (olfactomedin 4)
- CYBRD1 (cytochrome b reductase 1)
- SPINK2 (serine peptidase inhibitor Kazal type 2)
- ANKRD10 (ankyrin repeat domain 10)
- GATA3 (GATA binding protein 3)
- HBP1 (HMG-box transcription factor 1)
- VTCN1 (V-set domain containing T cell activation inhibitor 1)
- NID1 (nidogen 1)
- DEPP1 (DEPP autophagy regulator 1)
- RSL1D1 (ribosomal L1 domain containing 1)
- BCL6 (BCL6 transcription repressor)
- BNIP3L (BCL2 interacting protein 3 like)
- RETREG2 (reticulophagy regulator family member 2)
- IFITM1 (interferon induced transmembrane protein 1)
- MMP7 (matrix metallopeptidase 7)
- DEFB1 (defensin beta 1)
- MAP2K5 (mitogen-activated protein kinase kinase 5)
- TBX3 (T-box transcription factor 3)
- WDR45 (WD repeat domain 45)
- NRIP1 (nuclear receptor interacting protein 1)
- PYCARD (PYD and CARD domain containing)
- MT1H (metallothionein 1H)
- IGKC (immunoglobulin kappa constant)
- CD55 (CD55 molecule (Cromer blood group))
- PDZK1IP1 (PDZK1 interacting protein 1)
- ENPP1 (ectonucleotide pyrophosphatase/phosphodiesterase 1)
- CXADR (CXADR cell adhesion molecule)
- IGBP1 (immunoglobulin binding protein 1)
- MYC (MYC proto-oncogene, bHLH transcription factor)
- TBC1D4 (TBC1 domain family member 4)
- CBX7 (chromobox 7)
- DDIT4 (DNA damage inducible transcript 4)
- MYOF (myoferlin)
- SLC39A6 (solute carrier family 39 member 6)
- KRT23 (keratin 23)
- APPBP2 (amyloid beta precursor protein binding protein 2)
- BIRC2 (baculoviral IAP repeat containing 2)
- H2AC25 (H2A clustered histone 25)
- SFRP4 (secreted frizzled related protein 4)
- NR4A2 (nuclear receptor subfamily 4 group A member 2)
- ZBTB18 (zinc finger and BTB domain containing 18)
- HLA-E (major histocompatibility complex, class I, E)
- CCDC28A (coiled-coil domain containing 28A)
- SQSTM1 (sequestosome 1)
- SRPX (sushi repeat containing protein X-linked)
- PALLD (palladin, cytoskeletal associated protein)
- PERP (p53 apoptosis effector related to PMP22)
- PYGL (glycogen phosphorylase L)
- GRN (granulin precursor)
- CXCL9 (C-X-C motif chemokine ligand 9)
- SLC7A1 (solute carrier family 7 member 1)
- MTA1 (metastasis associated 1)
- FOXO4 (forkhead box O4)
- SNHG32 (small nucleolar RNA host gene 32)
- MARCHF8 (membrane associated ring-CH-type finger 8)
- TFAP2B (transcription factor AP-2 beta)
- SCGB2A2 (secretoglobin family 2A member 2)
- NFATC4 (nuclear factor of activated T cells 4)
- IMPDH2 (inosine monophosphate dehydrogenase 2)

Down-regulated or lower (68):
REG1A HSPA8 CDC20 PSMA1 MAGEA6 AKR1B10 PDGFC RBP1 TPM1 ITGAE GPM6B CDK1 VGLL4 UBE2S SKP2 S100A9 GABPB1 PRSS3 S100P PSMD11 S100A8 DLC1 PDLIM1 ME1 ENC1
ODC1 CD58 C3 POU4F1 SRSF2 CHST2 DHRS2 PXMP2 ALDH3A1 EIF5 ASCL1 MAGEA3 AKR1C2 TPSAB1 MAGEA12 FAH HSPB8 H2BC8 HMGCS1 ISOC1 GTF2A2 FERMT2 TPSB2 AKR1C1 TPPP3
MALL CXCL8 CALM1 HMGN3 SERPINA1 GALE TPM4 HEY1 SFN LMO4 CLIC5 GRWD1 CD34 MICAL2 BCHE BZW2 CSRP2 PODXL

Set: LJP007 MCF7 24H-GSK-1059615-1.11
